Cytarabine (hydrochloride)_CFPAC-1
Homo sapiens, Harmonizome dataset Tahoe Therapeutics Tahoe 100M Perturbation Atlas

Cytarabine (hydrochloride) perturbation in CFPAC-1 cell line (Tahoe Therapeutics)

Set type: drug perturbation
Association: gene-drug perturbation associations by differential expression of gene following drug perturbation
Measurement: gene expression by RNA-seq

Increased expression (100):
- LAMB3 (laminin subunit beta 3)
- TSC22D2 (TSC22 domain family member 2)
- PLAU (plasminogen activator, urokinase)
- MAP4K4 (mitogen-activated protein kinase kinase kinase kinase 4)
- HSP90AB1 (heat shock protein 90 alpha family class B member 1)
- SPAG9 (sperm associated antigen 9)
- ACTG1 (actin gamma 1)
- CXCL8 (C-X-C motif chemokine ligand 8)
- FAM13A (family with sequence similarity 13 member A)
- CCNY (cyclin Y)
- ADAM9 (ADAM metallopeptidase domain 9)
- DTNA (dystrobrevin alpha)
- PPP1R15A (protein phosphatase 1 regulatory subunit 15A)
- MYL6 (myosin light chain 6)
- HNRNPA1 (heterogeneous nuclear ribonucleoprotein A1)
- PCBP2 (poly(rC) binding protein 2)
- RBPJ (recombination signal binding protein for immunoglobulin kappa J region)
- SPTBN1 (spectrin beta, non-erythrocytic 1)
- CCNL1 (cyclin L1)
- MYH9 (myosin heavy chain 9)
- ENO1 (enolase 1)
- ANKRD11 (ankyrin repeat domain 11)
- BIRC3 (baculoviral IAP repeat containing 3)
- NPM1 (nucleophosmin 1)
- FUT8 (fucosyltransferase 8)
- SEMA3A (semaphorin 3A)
- SDC4 (syndecan 4)
- KRT8 (keratin 8)
- ELL2 (elongation factor for RNA polymerase II 2)
- DYRK1A (dual specificity tyrosine phosphorylation regulated kinase 1A)
- DHX15 (DEAH-box helicase 15)
- OGA (O-GlcNAcase)
- UBA6 (ubiquitin like modifier activating enzyme 6)
- AHNAK (AHNAK nucleoprotein)
- YTHDC1 (YTH N6-methyladenosine RNA binding protein C1)
- BZW1 (basic leucine zipper and W2 domains 1)
- UGCG (UDP-glucose ceramide glucosyltransferase)
- BCAT1 (branched chain amino acid transaminase 1)
- AKAP13 (A-kinase anchoring protein 13)
- EREG (epiregulin)
- RBM39 (RNA binding motif protein 39)
- APP (amyloid beta precursor protein)
- HELZ (helicase with zinc finger)
- TPM3 (tropomyosin 3)
- CTNNA1 (catenin alpha 1)
- HUWE1 (HECT, UBA and WWE domain containing E3 ubiquitin protein ligase 1)
- HSP90AA1 (heat shock protein 90 alpha family class A member 1)
- FNBP1L (formin binding protein 1 like)
- PGK1 (phosphoglycerate kinase 1)
- CLIP4 (CAP-Gly domain containing linker protein family member 4)
- MCTP1 (multiple C2 and transmembrane domain containing 1)
- HILPDA (hypoxia inducible lipid droplet associated)
- RAB8B (RAB8B, member RAS oncogene family)
- CDC73 (cell division cycle 73)
- PABPC1 (poly(A) binding protein cytoplasmic 1)
- ARRDC3 (arrestin domain containing 3)
- GRB10 (growth factor receptor bound protein 10)
- UBE2D3 (ubiquitin conjugating enzyme E2 D3)
- ZFAND3 (zinc finger AN1-type containing 3)
- PICALM (phosphatidylinositol binding clathrin assembly protein)
- ZNF292 (zinc finger protein 292)
- POTEF (POTE ankyrin domain family member F)
- QKI (QKI, KH domain containing RNA binding)
- NUP58 (nucleoporin 58)
- DST (dystonin)
- USP3 (ubiquitin specific peptidase 3)
- MACC1 (MET transcriptional regulator MACC1)
- KMT2E (lysine methyltransferase 2E (inactive))
- SEC23A (SEC23 homolog A, COPII component)
- FXR1 (FMR1 autosomal homolog 1)
- KMT2C (lysine methyltransferase 2C)
- HLA-C (major histocompatibility complex, class I, C)
- SREK1 (splicing regulatory glutamic acid and lysine rich protein 1)
- EIF4A2 (eukaryotic translation initiation factor 4A2)
- DDX52 (DExD-box helicase 52)
- SLMAP (sarcolemma associated protein)
- B2M (beta-2-microglobulin)
- MACF1 (microtubule actin crosslinking factor 1)
- FHIP1A (FHF complex subunit HOOK interacting protein 1A)
- RAB6A (RAB6A, member RAS oncogene family)
- PRRC2C (proline rich coiled-coil 2C)
- VEGFA (vascular endothelial growth factor A)
- VEZT (vezatin, adherens junctions transmembrane protein)
- WAC (WW domain containing adaptor with coiled-coil)
- MYO1B (myosin IB)
- EIF5 (eukaryotic translation initiation factor 5)
- G0S2 (G0/G1 switch 2)
- ATP13A3 (ATPase 13A3)
- RLF (RLF zinc finger)
- WSB1 (WD repeat and SOCS box containing 1)
- SLC2A1 (solute carrier family 2 member 1)
- P4HB (prolyl 4-hydroxylase subunit beta)
- TFG (trafficking from ER to golgi regulator)
- PPP2R2A (protein phosphatase 2 regulatory subunit Balpha)
- STC2 (stanniocalcin 2)
- PTTG1IP (PTTG1 interacting protein)
- HOOK2 (hook microtubule tethering protein 2)
- ABI1 (abl interactor 1)
- PTPRJ (protein tyrosine phosphatase receptor type J)
- NPTN (neuroplastin)

Decreased expression (100):
GAPDH MT2A TMSB10 ERO1A NDRG1 ITGA2 APOL1 CD55 KRT19 EFNA5 FTL BICC1 OSMR MT1X S100A10 ERRFI1 CDCP1 ALCAM DCBLD2 RRBP1 CP ARHGAP5 DOCK5 VIM PITPNC1
PATJ BACE2 FNDC3B COXFA4L3 EHBP1 RPS24 TPT1 GBE1 RPS2 CALM2 NHS IFI27 RPLP1 SYNE2 PHF3 TOP2A TMTC2 H1-0 MBD5 PRELID2 TM4SF1 SERPINB1 KIF13B ARL6IP1 BPTF
TMC5 ZSWIM6 CSTB ST8SIA6 RALGAPA2 IRF2BP2 NLGN1 ANXA4 BABAM2 SLC16A3 GCC2 SLC38A2 HMGA1 CALM1 RPL31 SMAD3 MYO9A EIF1 MMP7 CLMN ITGA1 TFPI SLC38A1 ANXA2 MX2
ADAM28 PNRC1 HSPA5 MKNK2 HS2ST1 SLC5A3 SLC25A37 RPS23 RPS29 ZBTB20 MKI67 ANTXR2 FOXP1 TMEM45B STAT3 FAM3C MYO1E CLTC CSNK1A1 UGDH LY6E ATXN1 RPL9 RNF19A HLA-B
